BRD-K88378636_withaferin-a_SKBR3_24_h_1.11_um
Homo sapiens, Harmonizome dataset LINCS L1000 CMAP Signatures of Differentially Expressed Genes for Small Molecules

Set type: small molecule perturbation
Association: gene-small molecule associations by differential expression of gene following small molecule perturbation
Measurement: gene expression by L1000 assay

Increased expression (174):
PTPN12, PPARG, DDIT3, MTSS1, CTH, CEMIP, ZNF292, H2BC12, BEX3, AKR1C2, PSMD11, CEMIP2, CBS, ITGB1, DDIT4, CTSL, FOSL1, CDKN1A, HSPA1A, QPRT, CHMP2B, SLC7A7, ZNF91, NUPR1, SLC5A3,
GREM1, SERPINH1, VEGFA, PF4, SFTPC, MYO10, DUSP3, MAP1LC3B, ARG2, SESN1, ME1, RIOK3, TARS1, MXI1, WNK1, GPER1, PHGDH, KIF5B, GDF15, PFN2, KYNU, SOWAHC, STC2, ZC3H15, FZD2,
ABHD4, CYTIP, GCNT1, NQO1, GPRC5A, ADM, CD1B, BRD4, CD36, HSPA13, TXNRD1, CTNNAL1, HBB, CHAC1, HSPH1, NCOA3, GBA1LP, KDM3A, RIN3, TBX3, SLC3A2, HEPH, MIR22HG, PI4K2A, ANKRD11,
ATP6V1D, DENND1B, PPP1R2, IL10RA, RAB3B, MSX2, GABPB1, TUBB6, LGALS8, BAG3, TPBG, ZMYM2, POMP, TUFT1, UFD1, ASNS, PEA15, HMOX1, NEU1, RBP1, AVPI1, CORO1C, DYNC1LI2, GTPBP2, GATA3,
TFPI, TNPO1, DNAJB2, CD55, MBNL2, HSPA6, TGFBI, GSDME, CST1, EMC3, HSPB8, LDLR, ID1, TUBB2B, F13A1, CLTB, TGIF1, PCK2, EGF, DSE, PIR, ATF3, RHOBTB3, DLX2, AKR1C1,
RIT1, GLRX, CEACAM5, UBXN7, DNAJB1, XPOT, FTH1, CYP1B1, TIMP3, SLC7A11, AP1G1, TMEM41B, HSPA2, DUSP1, SNX11, IST1, MDFIC, CRABP1, FHL2, ELL2, HOXB2, BNIP3, 1060P11.3, SQSTM1, SLC2A3,
S100P, YARS1, IFRD1, ISG20, ANGPT1, WNT5A, RB1CC1, DKK1, HBD, GABARAPL1, PLIN2, GLIPR1, DSP, ALAS2, AARS1, TUBB2A, BNIP3L, TSC22D2, RYBP, WARS1, PPBP, RGS2, GADD45B, SCG5

Decreased expression (238):
POU2AF1, LAGE3, ZEB1, COL3A1, LTF, COL5A1, IGF1, OLFM1, AKT1, NR2F1, DAPK1, CORO1A, SPARCL1, TNFSF10, ASRGL1, CD79A, ISYNA1, BST2, PDHB, INHBB, PTGDS, GPD1L, FRAT2, MARCKS, EIF5A,
EIF1AY, OSR2, RGS13, TSPAN4, SRSF6, PEG10, OXA1L, TNFAIP2, TCL1A, RFC2, IFRD2, PLN, CXCL1, TARBP1, NFIB, JADE2, KRT19, MUC16, ALOX5AP, CALM1, ELP1, PBX1, LAMB1, PSIP1, SPRY1,
MXRA5, ARHGAP29, IFITM3, CCL5, IARS2, ANXA6, NREP, TRIM28, ATP5F1D, MRPS12, SPON1, FAM3C, SERBP1, DNAJC12, PXDN, MMP9, EIF3K, ACADM, ERBB3, EDNRA, IL32, SORL1, QARS, GAS1, RARRES1,
DUT, APEH, ABLIM1, SPDEF, CXCL10, PRKCD, RRM2, HLF, NDUFV1, PLSCR4, TIMM9, SLC37A4, NELL2, PTGER4, MTUS1, DDX3Y, PLAAT4, TGFB3, TFPI2, COL1A2, NEB, CEACAM1, PDE4B, SHANK2, UBE2M,
PSME1, F12, KRT14, RTN1, LGALS3BP, CCL2, KCTD12, MAD2L1, TTC39A, EHF, PCLAF, NDUFA3, KCNMA1, ZWINT, TNFAIP6, UBR7, SMARCD2, NEFH, GATM, ST6GALNAC5, POLR2L, TRAP1, CA12, HADH, NR2F2,
ADIRF, CADPS2, MRPL12, SLC5A6, GINS1, CTBP1, HNMT, IGFBP2, CRIP2, JAG1, TFDP1, KLK10, AK2, MSL1, EML3, NKG7, MGP, PLEKHJ1, TKT, IGFBP7, IGKC, ATP2A3, KLK11, CD24, DHFR,
CHRDL1, TIMM13, ARHGDIB, SULF1, POSTN, ATP5ME, CILP, FXYD6, FGFR3, EFEMP1, PYCARD, PRUNE2, MARCKSL1, NPM1, NPDC1, PCCB, LRPPRC, TACSTD2, ATP6V0E2, TYMS, CALD1, SUCLG2, ASPN, IMPDH2, C7,
PAFAH1B3, CLU, JAG2, MREG, LTB, PPP1R14B, SLC24A3, CAV2, CCL20, DLD, SLC4A4, LRIG1, OLFM4, BHLHE41, RPL22, IFITM1, LIMA1, IDH2, VTCN1, STMN1, SPARC, AHCY, DCK, MYB, SYNGR3,
NFKBIA, PNMA2, LIG1, NME1, MYH11, NDUFS7, AKR7A2, SRM, POLR2I, PLCB3, IGLL1, IFITM2, FASN, TRPM4, NAT1, ZMIZ1, CXCL12, PAICS, NMU, KANK1, CS, SOD2, GPI, SRPX, KRT7,
SCGB2A2, DES, ISOC2, CCNA2, SOX4, PSMB8, CAV1, C3, AGRN, PRKCH, IGL, LAPTM5, C1QBP
